Organism: Homo sapiens
Source: Harmonizome dataset RummaGEO Gene Perturbation Signatures
Set type: gene perturbation
Association: gene-gene perturbation associations by differential expression of genes across RNA-seq samples from NCBI GEO
Measurement: gene expression by RNA-seq

Increased expression (32):
GBP2 BEST4 COL24A1 EVA1C TCL1A ZBTB20 ATP10A SGTB PHLDB2 PCDHA4 NF1 DELE1 C5orf24 ZFYVE16 ATRX AHRR MPZ GRIA3 VAX2 DMXL1 PLAG1 EFEMP1 KNG1 DENND5B CDH26
CDK15 ZNF428 CALD1 DST SEC31A ZFP14 ADRB1

Decreased expression (34):
AAGAB, ABCB1, AREG, ARHGEF33, BCL11B, BMP7, BRI3BP, CAVIN2, CSGALNACT1, CYP24A1, DCAF1, DENND2D, DMRT3, DNAJC10, DNAJC15, EXOSC8, FZD8, LAD1, LMO7, MEIS2, NAP1L2, PNO1, PRKCB, PTDSS1, RBM17,
RDH11, RDH14, RNASEH2B, SLFN11, THOC7, TMEM119, TMEM253, TMTC4, ZNF550

Gene set: GSE185953_1_v_0_tlr3_human
du145 a6 clone empty vector control /variation vs du145 b9 clone tlr3 overexpression /variation (RummaGEO, )
Study: GSE185953
Link: https://rummageo.com/term-search?q=GSE185953
